Gene set: 9-ING-41_SNU-1
Species: Homo sapiens
Database: Harmonizome dataset Tahoe Therapeutics Tahoe 100M Perturbation Atlas
Description: 9-ING-41 perturbation in SNU-1 cell line (Tahoe Therapeutics)
Set type: drug perturbation
Association: gene-drug perturbation associations by differential expression of gene following drug perturbation
Measurement: gene expression by RNA-seq

Increased expression (100):
PDE4D, HDAC9, RPS8, EEF2, ANXA1, RPS6, ZNF608, GAPDH, NCEH1, EGFR, CLIP1, SAMD4A, CREB5, MACROD2, ZBTB20, MYOF, ARL4C, VMP1, JMJD1C, ZEB1, CRIM1, MINDY2, SPTAN1, TXNRD1, RACK1,
RPS3, RPS2, NCKAP1, BCAS3, SQSTM1, ROCK2, TMEM65, B2M, PLK2, RPL12, SLC38A2, JUN, PPP1R15A, ATOSA, TXNIP, IGF2, RALGAPA1, MED13, UBC, ATP9B, HSP90AB1, PDGFC, AHCYL2, PITPNB, EIF1,
TCF7L2, OGA, LCORL, EML4, EXT1, ST13, AFTPH, PRELID2, RPS12, SGMS2, RTN4, MBNL2, RPL34, SPTBN1, XRN1, ANKRD12, TMEM87A, CSPP1, RFX3, RICTOR, TRIM24, HECTD4, MKLN1, UBE2H, SCAF8,
ARL15, CLTC, CPNE1, PLPP3, SFTPA2, PTPN11, EIF3H, RB1CC1, KLF6, FTL, MEF2A, PPP2R2A, CD55, ZFAND3, TM4SF1, ZNF292, CTNNA1, RPL17-C18orf32, RBMS1, FOXJ3, CTNNAL1, DUSP16, IL6ST, ITFG1, ARHGAP25

Decreased expression (100):
PTMA, B3GALT1, DLG1, CACNB4, SCD, BMP10, NPAS2, INPP4B, FLNB, GLI3, FOXP1, CPED1, HSP90B1, ENOX1, HSPA5, UNC13A, IMMP2L, CCND1, CALM2, CITED2, ECT2, SHC1, MTHFD1L, TMSB4X, EVI5,
SLC1A3, AGAP1, PYGB, ACTG1, CUX1, CAMKMT, TTC3, CYB5B, PHLDA1, TAS2R14, ZCCHC7, PDE7B, NEBL, PKM, CALR, BMP2K, POTEF, PDE4B, TTC28, TNFRSF11B, RBMS3, GSE1, P4HB, PFN1, GNB1,
NFIA, GLS2, GOLGA4, DDX17, LDHA, HNRNPU, LOC112694756, GPHN, ERO1A, EBNA1BP2, RAD18, PKP4, MDM2, NFIX, SOX6, SMIM44, RRBP1, CAMK1D, RBM8A, SBF2, CD47, ONECUT2, DGKH, TBCA, GNPDA1,
GALNT10, DIAPH2, PLXNA2, GLI2, PPP6R3, MBNL1, OBSCN, ITGA10, PDGFRA, TOMM20, NMD3, TBC1D22A, DENND1A, TOB1, POLR2A, ANKRD11, ADAM10, SREK1, RPL13A, SRPK2, EXOC6B, FNDC3B, MICAL3, SPRY4, HJURP
